# LJP005 PC3 24H-PF-431396-10

Organism: Homo sapiens
Source: Enrichr library LINCS L1000 Chem Pert
Set type: genes differentially expressed after treatment with a drug or compound
Resource: https://clue.io/

Up-regulated or higher (184):
A2M, ABCB1, ACKR3, ADCY1, ADM, AP3S1, ARPP19, ATF3, ATP6AP1, BAMBI, BCAM, BCL10, BHLHE40, BIRC3, CA1, CALD1, CCDC6, CCL19, CCL20, CCL21, CD1C, CD48, CD52, CDK6, CELF2,
CFB, CLIC2, CLIC5, CLU, CPE, CSGALNACT2, CXCL10, CXCL12, CXCL13, CXCL9, CXCR4, CYBRD1, CYLD, CYP4B1, DAXX, DDHD2, DDIT4, DEFA4, DLX2, DPT, DSE, DUSP1, DUSP14, EDN1, EGR1,
EGR3, EIF1, ENPP2, ESR1, FKBP1B, FOLR1, FOXJ3, FOXO1, FOXO3, FRS2, FYN, GAD1, GADD45A, GADD45B, GEM, GLUL, GMFG, GNA13, GNAI1, GNAL, GPR183, GPX3, GREM1, GSTM3, H1-2,
H2AC25, H2AC6, H2AC8, H2BC12, H2BC12L, H2BC21, H2BC5, H2BC7, H2BC8, H2BC9, H3C10, HBB, HBD, HBEGF, HECA, HHEX, HIVEP1, HLA-DQA1, HLA-DQB1, HMOX1, HSPA6, IER5, IFI27, IGFBP7, IL7R,
IRF8, ITM2A, JUN, JUND, KHDC4, KLF10, KLF6, KLHL24, KRT23, LAMP1, LTB, LYZ, MAFB, MAP1LC3B, MAP2, MCL1, MDM2, MME, MMP10, MMP9, MT1E, MT1M, MXI1, NR3C1, NR4A2,
NR4A3, NTRK2, NUP58, NXN, OLFM1, PALLD, PCBP2, PDE2A, PDGFA, PEG3, PELI1, PELI2, PER2, PHACTR1, PMAIP1, PPP1R15A, RAB11FIP1, RARRES2, RGS16, RHOB, RIOK3, RLF, RNASE1, RNF11, RNF138,
RNMT, ROBO1, RRAD, RSL1D1, RYBP, SAT1, SCG2, SCG5, SDC2, SELENOP, SERPINF1, SFN, SIK1, SLC2A3, SLC30A1, SLC39A6, SLC6A8, SMAD7, SNN, STK17A, STK38L, TENT5A, TFPI2, TMT1A, TNFAIP3,
TSC22D3, TSPAN7, TUBB2A, TUFT1, TUSC3, TWIST1, ZFP36, ZFX, ZNF274

Down-regulated or lower (148):
ABCC3, ACD, ACP6, ADGRG6, AEBP1, AGR2, AKAP1, ALCAM, AMIGO2, AQP3, ARFIP2, ASCC3, ASF1B, ASPH, ASPM, ATAD2, AURKA, AURKB, BUB1, CA12, CCNA2, CD58, CDC20, CDC25A, CDC25B,
CDCA3, CDK1, CDK5RAP3, CENPA, CEP55, CHST2, CKAP4, CX3CR1, CYB5R2, DCPS, DENND2D, DES, DKK1, DLGAP5, DNA2, EGFR, ELF5, ETV1, FAM111A, FARSA, FEN1, FEZ2, FKBP11, GALE, GALNT6,
GLRX, GNE, GTPBP8, GYG1, HJURP, HMGA2, HMGB1, HMMR, HPGD, HSPA2, IFI16, IFI35, IGF2BP3, IGFBP4, IGFBP6, IL13RA2, INTS3, JADE2, KCNN4, KIF14, KIF15, KIF20A, KLHDC2, MAD2L1, MAP3K5,
MB, MCM3, MCM5, MCM7, MELK, MKI67, MLPH, MSH2, MSRB1, MUC5B, MYBPC1, MYO6, MYOF, NCAPG, NDC80, NEB, NEK2, NMI, NRP1, NSMCE4A, NT5E, NUP37, OAS1, PBK, PLK1,
PLPP2, POLD4, POLE2, POP4, PPFIBP2, PSMG1, PSRC1, RAB15, RBM47, RBPMS, RGS2, RNASEH2A, RRM1, RRM2, SCEL, SDC1, SKP2, SLC12A2, SLC2A10, SLC2A5, SLC37A4, SLC38A1, SLN, SMC2, SMC4,
SORL1, SPC25, SPDEF, SPDL1, SVIL, SYNCRIP, TACC3, TCN1, THYN1, TMEM97, TNS3, TOP2A, TPBG, TSEN2, TSPAN8, TTK, TUBB4B, VCAN, VCP, YKT6, ZBED5, ZWILCH, ZWINT
